Tolmetin_NCI-H2030
Homo sapiens, Harmonizome dataset Tahoe Therapeutics Tahoe 100M Perturbation Atlas

Tolmetin perturbation in NCI-H2030 cell line (Tahoe Therapeutics)

Set type: drug perturbation
Association: gene-drug perturbation associations by differential expression of gene following drug perturbation
Measurement: gene expression by RNA-seq

Increased expression (100):
PM20D1, GRAMD1B, TXNRD1, PDE4D, HSP90AB1, HNRNPA2B1, SLC38A2, TPM3, MYH9, HSPA8, SPTBN1, ITGB1, WWOX, PABPC1, SEMA3C, TOP2A, BICC1, NPM1, ASPH, PRKDC, RPL3, CALM2, FGB, RPL4, NQO1,
RAD21, HSPD1, HNRNPA1, RPS2, CYP24A1, SYNCRIP, PPP3CA, IGF1R, ECT2, TBC1D5, YWHAZ, BIRC3, DYNC1H1, TFPI2, HNRNPU, YWHAE, CENPF, PPP1R15A, WDR43, RTN4, NTN4, THBS1, NOLC1, CCT5, HNRNPH1,
MYL6, SPIDR, DNAJC5, AHR, BIRC2, RPS4Y1, MKI67, NAMPT, YBX3, TPX2, ADGRG6, DST, EEF1A1, EFNA5, RRM2, AHNAK, AP2B1, ANLN, ARHGEF12, TTC28, TM4SF1, NEGR1, CPNE1, SRRM2, FAT1,
PFDN2, NRG1, LRMDA, KYNU, ACTR3, HMGB2, MIS18BP1, ENAH, YWHAQ, SPAG5, XRCC6, ANKRD28, GLIS3, RAD51B, TPI1, SYNE2, MAML3, NUMA1, HYOU1, DLGAP5, XPO1, UTRN, CSGALNACT1, SMC4, SP3

Decreased expression (100):
MT2A, GAPDH, ERO1A, VIM, IGF2, FTH1, IGFBP3, TMSB10, FTL, P4HB, FMNL2, HLA-B, S100A6, IER3, FLNB, PYGL, NDRG1, ARIH1, NFAT5, NOP58, HLA-A, LOC102724023, ACTG1, RAB7A, RPLP1,
RBM25, WAC, PLOD2, HSPA5, IL6, SMURF2, GPRC5A, COPA, DOCK4, RAB1A, CMIP, FOSB, UGCG, RBM39, KDM5B, POTEF, ZNF207, MLLT10, ITCH, PUM2, S100A10, RPS6, GOLGA4, ARF4, GLG1,
SERPINE2, RPS8, RABGEF1, HM13, RPL35A, EGFR, NPEPPS, MAP1LC3B, LDHA, SRP54, ELL2, SEC31A, TRA2A, NEMF, PARD3, SLC2A3, UBASH3B, STAT3, RICTOR, MORF4L2, PTPRJ, CD99, LGALS1, HERPUD1, COXFA4L3,
FBXO11, PDIA3, HNRNPC, BIRC6, HLA-E, RPL31, FOS, HMGA1, P4HA1, HSP90B1, TRIO, KTN1, POLR2A, TANC2, RPL37A, KCMF1, EPAS1, NUMB, ERBIN, PPFIBP1, KMT2E, MYADM, ZFAND3, MYO1E, PFN1
